# SLC27A4

Organism: Homo sapiens
Source: CM4AI KOLF21J CRISPRi Gene Perturbation Atlas, Harmonizome

Up-regulated genes (208):
ACVRL1, ADAMTSL4, AIFM3, AKAIN1, ALDH8A1, ALOX5, ALPP, AMIGO2, ANGPTL5, ASTL, ATP2B1, B4GALNT2, BDKRB1, BSX, BUB1B-PAK6, BYSL, C11orf91, C15orf40, C8orf48, CA5A, CAPSL, CCDC38, CD177, CDK20, CERKL,
CFAP298, CFHR5, CFP, CHRD, CHRFAM7A, CHRNG, CIMIP2C, CLCA1, CLEC14A, CLEC6A, CLRN1, CPZ, CSF1R, CSTL1, CXorf58, CYP2A6, DGAT2L6, DKK1, DMBX1, DMP1, DNAJB12, DRD5, DUSP29, DUXB, ECM1,
ELK3, ELOA2, EVI2A, EXOC3L1, FABP2, FAM237A, FAM240A, FBXO31, FCN1, FGD2, FOSB, FOXD3, FPR2, FZD2, GAGE10, GBX2, GDF9, GK3, GNG13, GOLGA6B, GOLGA8T, GP1BA, GPR78, GRK1, GSTT4,
GYPB, H1-8, HAO2, HCRTR2, HIC1, HMX3, HORMAD1, HRC, IL17B, IL17REL, IL27, IL31RA, IL5, INHBB, IQUB, JAKMIP1, KCNA5, KCNC2, KCNF1, KCNK7, KIAA1549, KLHL34, KLK11, KLK15, KLK5,
KLLN, KRT13, KRT80, KRTAP9-3, LCN12, LILRA6, LRRC31, LRRC46, LSAMP, LSM14B, LVRN, LY6K, MAEL, MCHR1, MFAP5, MIA, MOSMO, MRGPRE, MSANTD5, NEIL3, NLRP8, NMBR, NPFF, NPSR1, NUPR1,
OAZ3, ODAD4, OR4M2, OVCH1, P2RY13, PAX6, PAX8, PCDHGA3, PCDHGA7, PCDHGC4, PDYN, PINX1, PLA2G6, PNLIPRP1, POLD3, POLR2C, PRDM12, PRDM8, PRDM9, PRICKLE2, PRRT4, PTCRA, PTGIR, RADIL, RGCC,
RGS9, RHOXF2, RIIAD1, RUNX1T1, SCAND3, SDR9C7, SERPINA11, SH3TC1, SH3TC2, SIGLEC11, SIGLEC16, SLA2, SLC15A5, SLC17A3, SLC46A3, SLC6A17, SLFN5, SNAI2, SPATA31G1, SPATA46, SPI1, SPINK13, SPTY2D1, SRD5A2, SREBF2,
SRL, SSTR1, ST6GALNAC1, STMN3, SYCE3, SYT5, TAF9B, TCEAL5, TERB2, TEX55, THSD8, TIGD5, TLR6, TMEM119, TMEM164, TMEM248, TMEM45B, TNFAIP3, TNFSF10, TNIK, TRIP11, TRPC5OS, TSPEAR, TSSK1B, TUBA8,
UBE2G2, UBQLNL, VCX3B, VSTM1, WDR26, WNT4, ZDHHC15, ZNF132
